Organism: Rattus norvegicus
Source: Enrichr library DrugMatrix
Set type: genes differentially expressed in rat or human cells and tissues after a compound
Resource: https://ntp.niehs.nih.gov/drugmatrix/

Up-regulated or higher (232):
Ccng1, Ppm1a, Arl8b, Oser1, Grn, Vps29, Comtd1, Vps51, Cyp1a1, Atp6ap2, Rpl6, Dohh, Gpnmb, Ybx3, Fosl1, Tollip, Fkbp11, Dgat2, Ppa1, Fkbp1a, Wnk1, Eef1e1, Hspb8, Pdzd11, Abcf2,
Psmd4, Gdf15, Tcp1, Ccdc22, Isg20l1, Cyb5b, Lamtor1, Akr1b15, Dnajc3, Slc3a2, Atp6v1c1, Pcna, Msmo1, Hsd3b7, Mapk6, Nrbp1, Mtor, Pdrg1, Wdr45, Ctsl, Popdc2, Mgmt, Litaf, Sdcbp, Isyna1,
Cisd3, Zfp655, Ugdh, Zwint, Hip1r, Lgals3, Npc2, Smim7, Eef1b2, Cdkn1a, Mrps18b, Haus8, Pacc1, Mecp2, Trnt1, Klf4, Ttc1, Tmbim6, Uap1l1, Med10, Hspa8, Ap1ar, Srxn1, Tmem134, Abcc2,
Maml3, Btg2, Dot1l, Dnajb9, Npm1, Dennd5a, Abcc3, Rnf217, Cox5a, Psat1, Ntmt1, Ldha, Skap2, Asns, Abhd2, Gstp1, Hmox1, Creld1, Rab6a, Cdh13, Hadhb, Tmem256, Dpm2, Sdf2l1, Stk10,
Ampd3, Plin3, Cc2d1b, Creld2, Eif2s1, Ran, Wbp2, Psmb3, Uso1, Cd63, Trir, Chchd4, Rrp7a, Cox17, Aox1, Ptgr1, Manf, Pdia4, Hmgcr, A2m, Tsku, Pmm2, Mthfd2, Abcf1, Tuba1b,
Prps1, Atg101, Zc3h15-ps3, Fbxo6, Glmp, Tnfrsf12a, Anapc15, Gsr, Bri3, Ctsd, Hmga2, Afg3l2, Alg10, Entpd2, Slc17a5, Cstb, Rab11a, Degs1, Ube2f, Atp6v1f, Xpo1, Slc7a5, Pole4, Pgap6, Tecpr1,
Dnase2b, Ube2b, Anxa5, Me1, Pmvk, Cisd1, Rbpms2, Kcna2, Alb, Slc48a1, Txn1, Rpl12, Cad, Blzf1, Pef1, Supt16h, Ywhag, Acox1, Atp6v0b, Sars1, Srsf5, Yae1, Rab11fip5, Adprs, G6pd,
Taldo1, Hspa5, Plpp5, Atf3, Lrrfip2, Map2k1, Tmem254, Plekhb2, Gtpbp2, Mrpl41, Ciao2b, Ddit4l, Creg1, Adh1c, Rnh1, Pgk1, Sec22b, Glod5, Etf1, Rhbdd3, Tmem222, Acy1, Gsta2, Ppp4r1, Rpl23,
Gclm, Atp6v1a, Emc3, Pelo, Mrpl9, Itgb1bp1, Arih1, Smad5, RGD1565157, Sgta, Osbp, Tln2, Nqo1, Adm, Trim35, Mrto4, Vac14, Ubr4, Bsg, Smim14, Eif2s2, Atp6v1h, Zfp219, Tbce, Stip1,
Herpud1, Eif4ebp1, Commd6, Gadd45a, Anapc11, Egln1, Stbd1

Down-regulated or lower (368):
Acta2 Adtrp Agrn Ak3 Akr1a1 Akr7a3 Alad Alcam Aldh3a2 Ang Anp32a Anp32e Apcs Apoa1 Apoa2 Apoa5 Apoc1 Apoe Arf4 Arhgap8 Arl6ip5 Asgr1 Atp5f1a Atp5f1c Atp5f1d
Atp5mc1 Atp5mc2 Atp5mc3 Atp5mf Atp5pb Atp5po Azgp1 Babam1 Babam2 Bcap31 Bcas2 Bex3 Bmp1 Bnip3l Btbd2 Btf3 C10h5orf15 C13h1orf115 C2 C4bpa C4bpb C9 Ca3 Calm2 Calm3
Canx Carhsp1 Cavin3 Ccdc47 Ccl2 Ccl6 Ccn2 Ccni Cd14 Cd276 Cd302 Cd74 Cdc42 Cdc50a Cdipt Cdo1 Cfi Churc1 Cideb Cldn3 Clu Cnn3 Cnp Coa5 Col18a1
Comt Copb2 Cope Cops6 Cops9 Copz1 Cp Cpb2 Cpn1 Cpne3 Cr1l Csrp1 Ctnnal1 Ctsc Cxcl1 Cxcl11 Cxcl16 Cxcl9 Cxxc5 Cycs Cyp2c22 Cyp2c6 Cyp2e1 Cyp3a18 Dcakd
Dek Depp1 Dio3 Dnpep Dpagt1 Dpp4 Dstn Dusp3 Dync1li2 Dynll1 Ebpl Echdc2 Eci3 Eif3h Eif4g2 Eif5 Emc10 Enc1 Enpp1 Enpp3 Ephx1 Ethe1 F10 F5 Fabp1
Fam91a1 Fgb Fth1 Gamt Gbe1 Gc Gda Gldc Glod4 Glul Gstm1 Gstt3 Gypc Hadh Havcr1 Hikeshi Hmgn1 Hmgn3 Hnrnpa1 Hnrnpk Hnrnpm Hp Hprt1 Hrg Hsd17b6
Hspe1 Ilk Insig2 Irf1 Irf2bpl Irf7 Itih3 Itm2c Jun Kat2b Kdelr1 Khk Klf6 Pnp Lamp1 Lamp2 Lcn2 Ldhal1 Lgals3bp Lhpp LOC100125365 LOC100910973 LOC120101643 LOC685548 Lrpap1
Lsr Lurap1l Mal2 Manba Maob Map2k5 Mfge8 Mgst1 Micos10 Mif Mpc1 Mpnd Mrfap1 Mrpl16 Mrpl18 Mrpl28 Mrpl43 Mtarc2 Mxd4 Myadm Nap1l4 Ndufa3 Ndufa5 Ndufb10 Ndufb5
Ndufb7 Ndufb8 Nedd4 Nedd8 Net1 Nfe2l2 Ninj1 Nipsnap1 Nipsnap3a Nlgn2 Nme3 Nnt Nr0b2 Nrep Nsdhl Orm1 Oxa1l P4ha2 Pah Palm2akap2 Park7 Pawr Pcbp1 Pccb Pdcd6ip
Pdia3 Pdlim1 Pecr Pfdn1 Pfdn5 Pgam1 Pgrmc1 Pigr Pkig Plaat3 Plat Plcg1 Pnrc1 Pon1 Pon2 Ppfibp1 Prdx1 Prdx2 Prelid1 Proc Psma4 Psmb10 Psmb9 Psmc2 Psme1
Psme2 Psme4 Ptpn21 Pttg1ip Puf60 Pyroxd2 Rab17 Rack1 Rarres2 Rbbp7 Rbp1 Resf1 RGD1561181 Rhoc Rida Rnase4 Rnls Rnpep Rpl10 Rpl21 Rpl29 Rpl32 Rpl39 Rps10 Rps15
Rps19 Rps20 Rps6 Rps8 RT1-Da S100a16 Sdhb Selenbp1 Selenof Selenop Selenow Serpina10 Serpina3n Serpinb9 Serping1 Sh3bgr Shfl Slc22a1 Slc22a18 Slc39a8 Slc40a1 Slc4a4 Smpd1 Snrpel1 Snw1
Sod1 Sod2 Sorbs2 Sox4 Spp2 Sptbn1 Srd5a1 St3gal6 Stap2 Stat3 Stradb Sub1 Sult1a1 Sult1e1 Sumo3 Swi5 Tagln Tagln2 Tbca Tceal8 Tceal9 Tes Tgm2 Timm13 Tle5
Tm4sf4 Tmed10 Tmed9 Tmem176a Tmem205 Tmem223 Tmem43 Tmem50a Tomm22 Tpt1 Trak2 Tram1 Trap1 Tsc22d1 Tsen34 Tspan3 Tst Tubb4b Tubb5 Ube2l6 Ube2r2 Ubl3 Ugp2 UGT1A6 Upb1
Uqcrc2 Uqcrh Urah Usp18 Vamp5 Vkorc1 Vmp1 Vps9d1 Vtn Wbp1l Wdr1 Wdr13 Wdr83os Wfdc2 Xpc Xpo7 Zfp36l1 Znrf1

Gene list: Lansoprazole-240 uM in DMSO-Rat-Primary rat hepatocytes-1d
